Organism: Homo sapiens
Source: Enrichr library LINCS L1000 Chem Pert
Set type: genes differentially expressed after treatment with a drug or compound
Resource: https://clue.io/

Up-regulated or higher (40):
SOX10, ACTA1, HPGD, MAGEA3, TNC, NEAT1, ENO3, RBP1, MAN1A1, GRB14, MAGEA6, CHRDL1, GOT1, SLC16A7, MYOT, MAGEA12, ADCY1, TPD52L1, STXBP1, GSTM3, CLPX, ADH1B, OSR2, EZR, ICOS,
ANK3, HLF, PDK4, IGFBP1, CAPN1, NTS, TXNL4B, SNX10, SERPINE2, CD55, MAMLD1, SERPINA5, PHLDA1, SLC19A2, DKK1

Down-regulated or lower (66):
BHLHE41 PSTPIP2 FCGBP EYA1 S100P H2AZ2 APOE VAMP1 RGS1 NTRK2 TLE4 CEACAM7 CA12 DEFA4 MYC PTGER4 SIRPA LITAF BIK SRI ALOX5AP IPO13 OLFM4 CRABP1 LPAR6
ID4 SLC7A11 FCER1A XIST PTN IFI27 MS4A3 MNDA EGLN3 TGFBI SUB1 KCTD12 KCNJ2 PRKCD AKR1B10 TCN1 ADORA2B LPAR1 GJA1 ADGRG1 PIGB SPAG16 CLC RNASE1 CEACAM5
ANXA3 GCLC PUF60 MMP9 RGCC KDM3A PLBD1 RGS5 CSF2RB IFNGR1 SMAD7 GPX2 IGFBP5 QPCT ZNF395 CD93

Set: LJP007 MCF7 24H-SB-525334-0.37
